Gene list: Quiescent Shift Epithelial-Mesenchymal Transition-Like GSE114574 1
Species: Homo sapiens
Database: Enrichr library RNAseq Automatic GEO Signatures Human
Study: GSE114574
Set type: genes differentially expressed between conditions of a GEO RNA-seq study

Up-regulated or higher (250):
ABHD4, ADAMTSL4, ADRA2A, AHNAK, AHNAK2, ANGPTL2, ANGPTL4, ANK1, ANKRD12, ANKS1B, ANXA5, APLP2, ARHGAP12, ARHGAP29, ARL4C, ARRDC3, ATP10A, AXL, BMPR1B, BOC, BTBD6, BTD, C14orf132, C1orf198, C1R,
C3orf18, CA12, CABLES1, CACNA1C, CAV1, CAV2, CD109, CD44, CDH13, CDKN1A, CELSR3, CEMIP, CEMIP2, CERT1, CHRNA1, CLCF1, CLU, CNIH3, CNN3, COBL, COL15A1, COL19A1, COL4A1, COL5A3, CORO2A,
CPEB2, CRYBG1, CSGALNACT1, CYBRD1, CYP27C1, DACT1, DCP2, DDB2, DKK3, DLK1, DPP6, DSCAML1, ECM1, EFHD1, EFNB2, EHD2, EIF4E3, ENTREP1, EPAS1, EPOR, EPS8L1, F2RL1, FAM114A1, FAM231D, FAM43A,
FBLN7, FBN1, FGL2, FILIP1L, FLOT1, FN1, FOSL2, FRMD6, FZD4, GALNT6, GEM, GLIPR1, GLIS1, GLT8D2, GOLGA5, GPR68, GPRC5A, GRIK1, H2BC11, HEY1, HLA-DRA, HLA-DRB1, HRH2, HS3ST3B1, HSD3B7,
ICOSLG, IGFBP3, IGFN1, INHBB, IQSEC1, IRAK2, ITGA3, ITPR3, JAG1, JAG2, KCNC1, KCND3, KCNK10, KCNMA1, KDELR3, KIAA0040, KIAA0513, KIF13B, KIF26B, KIFAP3, LAMA4, LAMB2, LHFPL4, LIMS1, LIN7A,
LOXL2, LOXL3, LPL, LRIG1, LRP1, LRP10, LRRFIP2, LTBP2, LYPD1, MAGEA1, MAGEB2, MATN3, MCC, MGP, MIR1199, MLH1, MPZ, MYC, MYO5B, MYOF, NAT16, NDRG1, NEDD9, NFIL3, NOTCH3,
NPTX1, NR4A3, NRIP3, NRXN3, NTM, OLFM2, OLFML2A, OLFML2B, OPTN, OTULINL, PCDH1, PDGFA, PGM2L1, PIK3CD, PIP5K1B, PLAT, PLEKHG4B, PLPP3, PODNL1, PPIC, PPP1R18, PRCP, PRICKLE2, PROS1, PRRT1,
PRSS23, PTGS1, PTPRE, PTPRH, PTX3, PXK, RASSF2, RDH10, REEP5, RFX2, RGL1, RHBDD1, RNF13, S100A10, SAMD3, SAMD9, SAV1, SCARA5, SCG2, SCUBE2, SEC14L1, SEMA3C, SERINC1, SERINC2, SFRP1,
SFXN3, SH3BP5, SIDT2, SIPA1L2, SKAP2, SLC22A17, SLC2A12, SLC66A3, SLC6A11, SLC8B1, SNPH, SNX29, SNX9, SOCS1, SOCS2, SP100, SPARC, SPSB1, SSPN, STAT2, STOM, SVIL, SYNC, SYNE3, SYNGR3,
SYNM, SYTL5, TENT5A, TFCP2L1, TIMP2, TIPARP, TLE1, TMEM200A, TMEM43, TMEM63C, TMEM9B, TNC, TNFRSF21, TNNT1, TPBG, TPPP, TRIP6, TUBA4A, TXLNB, UBA7, WNT5A, WNT7B, ZBTB46, ZFYVE1, ZMAT3

Down-regulated or lower (250):
AC244489.1, ADAM23, ADAMTS4, ADGRL2, ALCAM, ALDH1B1, ANKRD18B, ANKS6, APOO, ARHGAP9, ARMCX5, ASRGL1, ASS1, ATCAY, ATP1A2, ATP8A1, BASP1, BCAN, BEND4, BMP4, BMX, BP-2189O9.2, C20orf96, C2orf80, C9orf72,
CA14, CAAP1, CAMSAP3, CCDC80, CDHR3, CDK5R1, CFH, CHML, CHSY3, CLCN4, CNOT6, COL20A1, COLEC11, CPED1, CTD-2116N17.1, CXCL14, CXorf38, CYP2E1, DAPK1, DELE1, DHX33, DKC1, DMRT1, DMRT2, DOC2B,
DPP10, DPY19L2P4, DSCAM, DYNC1I1, EIF2S3, ENOX2, ENPP1, ERMN, EXPH5, FABP6, FAM120C, FAR2, FBN2, FGD1, FKBP9P1, FOLH1, FOXA1, FOXL1, FOXP2, FUT9, GABRQ, GCA, GCLC, GEMIN5, GFRA1,
GJA1, GK, GNE, GPM6A, GPR12, GRB14, GRIA4, GRIP2, GXYLT1, H2BW2, HGF, HIVEP2, HNF4G, HNRNPAB, HOGA1, ICA1, IL21R, INTS6L, IQSEC2, IRX6, ISOC1, ITM2A, JADE3, KBTBD11, KCNH2,
KCNT2, KCTD16, KLK6, KLRC3, LARS1, LAS1L, LEMD1, LIG3, LL0XNC01-240C2.1, LMO1, LOX, LOXL4, LRATD2, LRRN2, LRRN3, LYRM7, MAGI2, MAOA, MAP2K6, MAP3K15, MAPK9, MASP1, MCOLN2, MCRIP2P1, MEGF10,
MIR9-1HG, MLLT11, MPP1, MSL3, MTMR1, MTURN, NCKAP5, NDUFA5P6, NEFL, NETO2, NKAP, NKRF, NLE1, NMNAT3, NONO, NOP16, NOX4, NPM1, NUDCD2, NUDT10, NYNRIN, OCRL, OTOR, OTUD5, PAICS,
PCK1, PCTP, PDE7A, PDGFB, PDHA1, PDZRN3, PGBD5, PHF6, PHKA1, PHLDB2, PHYKPL, PJVK, PLA2G4A, PLAA, PLD6, PLEKHB1, PLP1, PLXDC1, PLXDC2, PMP2, POLA1, PRKCQ, PRLR, PRPS1, PTPRO,
PYROXD2, QPRT, RAB9B, RAD51D, RADX, RCL1, RIMBP2, RIOX2, RNF175, RNF44, ROR2, RP11-15K19.2, RP11-308D16.2, RPH3A, SALL3, SAMD5, SEC16B, SELENBP1, SEPTIN6, SEPTIN8, SHD, SLC16A14, SLC16A9, SLC22A5, SLC25A43,
SLC26A4, SLC35F2, SLC47A1, SLC7A2, SMG1P7, SNX12, SPIN3, ST6GAL2, STAMBPL1, STEAP2, STING1, STRA6, STUM, SUV39H1, SVEP1, SYDE2, SYN1, TAF9B, TAGLN3, TBC1D25, TEX15, TFCP2, THOC2, TLL2, TMEM265,
TMEM47, TMPRSS5, TMX4, TNFAIP3, TOX, TRIM36, TRMT9B, TSPAN7, TSPOAP1, TSPYL2, TSR2, URB2, USP27X, UTP14A, VCAM1, VDAC1, VMA21, VXN, WDR55, ZCCHC12, ZCCHC18, ZNF232, ZNF346, ZNF560, ZNF711
